# CPC014 PC3 24H-BRD-A84327315-10.0

Organism: Homo sapiens
Source: Enrichr library LINCS L1000 Chem Pert
Set type: genes differentially expressed after treatment with a drug or compound
Resource: https://clue.io/

Up-regulated or higher (34):
- KAT7 (lysine acetyltransferase 7)
- EPOR (erythropoietin receptor)
- PPFIBP2 (PPFIB scaffold protein 2)
- SNHG20 (small nucleolar RNA host gene 20)
- AAGAB (alpha and gamma adaptin binding protein)
- PAX8 (paired box 8)
- TRAM2 (translocation associated membrane protein 2)
- ARIH1 (ariadne RBR E3 ubiquitin protein ligase 1)
- NNT (nicotinamide nucleotide transhydrogenase)
- TJAP1 (tight junction associated protein 1)
- MVB12B (multivesicular body subunit 12B)
- ADH5 (alcohol dehydrogenase 5 (class III), chi polypeptide)
- CDKN2D (cyclin dependent kinase inhibitor 2D)
- NRG1 (neuregulin 1)
- KAZALD1 (Kazal type serine peptidase inhibitor domain 1)
- KIAA0319L (KIAA0319 like)
- KHDRBS3 (KH RNA binding domain containing, signal transduction associated 3)
- ATP6V0A1 (ATPase H+ transporting V0 subunit a1)
- HUS1 (HUS1 checkpoint clamp component)
- NPHP4 (nephrocystin 4)
- AKT1 (AKT serine/threonine kinase 1)
- SYNRG (synergin gamma)
- CASQ1 (calsequestrin 1)
- PAGR1 (PAXIP1 associated glutamate rich protein 1)
- PPIA (peptidylprolyl isomerase A)
- DKFZP434A062 (uncharacterized LOC26102)
- PRR5 (proline rich 5)
- NRIP3 (nuclear receptor interacting protein 3)
- ECPAS (Ecm29 proteasome adaptor and scaffold)
- LIMCH1 (LIM and calponin homology domains 1)
- KBTBD11 (kelch repeat and BTB domain containing 11)
- PRY (PTPN13 like Y-linked)
- DMWD (DM1 locus, WD repeat containing)
- WASHC3 (WASH complex subunit 3)

Down-regulated or lower (19):
- ARIH2 (ariadne RBR E3 ubiquitin protein ligase 2)
- BLCAP (BLCAP apoptosis inducing factor)
- CACNB1 (calcium voltage-gated channel auxiliary subunit beta 1)
- CEP83 (centrosomal protein 83)
- COBLL1 (cordon-bleu WH2 repeat protein like 1)
- CROCC (ciliary rootlet coiled-coil, rootletin)
- CTTN (cortactin)
- DEPDC5 (DEP domain containing 5, GATOR1 subcomplex subunit)
- ELF5 (E74 like ETS transcription factor 5)
- EXTL1 (exostosin like glycosyltransferase 1)
- FGFR2 (fibroblast growth factor receptor 2)
- FMO2 (flavin containing dimethylaniline monoxygenase 2)
- GFI1B (growth factor independent 1B transcriptional repressor)
- GH1 (growth hormone 1)
- HDC (histidine decarboxylase)
- INTS3 (integrator complex subunit 3)
- MICALL1 (MICAL like 1)
- NPC1 (NPC intracellular cholesterol transporter 1)
- NPRL2 (NPR2 like, GATOR1 complex subunit)
